Organism: Homo sapiens
Source: Enrichr library LINCS L1000 Chem Pert
Set type: genes differentially expressed after treatment with a drug or compound
Resource: https://clue.io/

Up-regulated or higher (11):
- AASS (aminoadipate-semialdehyde synthase)
- ANXA11 (annexin A11)
- CCL18 (C-C motif chemokine ligand 18)
- DRAM1 (DNA damage regulated autophagy modulator 1)
- C14orf93 (chromosome 14 open reading frame 93)
- LOC100499177
- ITIH3 (inter-alpha-trypsin inhibitor heavy chain 3)
- CCDC144A (coiled-coil domain containing 144A)
- TBC1D1 (TBC1 domain family member 1)
- TDRD3 (tudor domain containing 3)
- CYP1A2 (cytochrome P450 family 1 subfamily A member 2)

Down-regulated or lower (10):
ALX3, ARHGAP25, ASAP3, CASP3, COPS8, CORO1A, GOLGB1, IGFBP1, RAI14, RBM15B

Set: CPC001 VCAP 6H-arachidonamide-10.0
